LJP005 HT29 24H-PD-184352-10
Homo sapiens, Enrichr library LINCS L1000 Chem Pert

Set type: genes differentially expressed after treatment with a drug or compound
Resource: https://clue.io/

Up-regulated or higher (219):
AAMDC, ABCA5, ACKR3, ACSF2, ADH1C, ALDH2, ALDH7A1, AMACR, ANK3, ANKRA2, ANXA4, AOC1, ARL6IP5, ARMCX1, ARMCX3, ASAH1, ATP9A, ATRX, AUH, BAZ2B, BCL6, BDH2, BEX4, BNIP3L, BTN3A2,
CALCOCO1, CAT, CBLB, CCN3, CCNG1, CCNG2, CCPG1, CDH1, CDH17, CDK19, CDKN1C, CEACAM5, CEBPA, CEP70, CFB, CFI, CLIC5, CP, CTSA, CTSB, DDAH2, DDIT4, DDX17, DECR1, DEFB1,
DNAJB2, DZIP3, EFHC1, EFNA1, EFNB3, ELF3, ENPP4, EPB41L4B, ERBB2, ERBB3, FAM13A, FCGBP, FGFR2, FMO5, FMR1, FOLR1, FOXO3, FOXO4, FTH1, FUCA1, GABARAP, GABARAPL2, GABRP, GCC2, GLS,
GOLGA8A, GOLPH3L, GPR137B, GPX3, GRAMD2B, GSDMB, GSN, GULP1, H2AC6, H2BC5, HBP1, HDHD3, HECA, HERC6, HEY1, HLA-DQA1, HLA-E, HLA-F, HMGCL, HMOX1, HSD17B4, IDH1, IDS, IFI27, IFI6,
IFIT1, IGBP1, IL1R1, ISG15, ISG20, KDM3A, KLF5, KLHL24, LAMP2, LCN2, LXN, LY75, MAF, MAGED2, MAOA, MKRN1, MME, MVP, MXI1, N4BP2L2, NAT1, NBR1, NCOA2, NEU1, NMRK1,
NUPR1, OLFM4, OPTN, ORAI3, PBLD, PBXIP1, PCK1, PDCD4, PDZK1, PDZK1IP1, PHYH, PIK3IP1, PIK3R1, PIK3R3, PINK1, PLAAT4, PLEKHA5, PNRC1, PON2, POR, PRKCD, PROM1, PROS1, PRR15L, PRSS8,
PSAP, PSMB8, PTPRK, QPRT, RAB13, RAB17, RAB29, RAB9A, RARRES1, RBKS, REEP1, REG1A, RETREG1, RPS4Y1, RRAGC, RSRP1, RTL8C, SAT1, SCGB2A1, SCNN1A, SELENBP1, SELENOP, SEPHS2, SESN1, SH3BGRL,
SI, SLC1A1, SLC35E2B, SLC3A1, SLC44A4, SLC4A4, SLC67A1, SLPI, SMPDL3A, SOX4, SPATA20, SPINT1, SPON2, ST6GALNAC2, STAP2, STK38, SULT1A1, SYNE2, TMC5, TMEM59, TMSB15A, TNFSF10, TOX, TP53TG1, TPP1,
TSC22D3, TSPAN1, TSPAN31, TTC39A, TXNIP, UCP2, VAMP8, VDAC1, VPS13B, VWA5A, WBP1L, WDR19, WDR45, WFDC2, WIPI1, WLS, YPEL5, ZKSCAN1, ZNF277

Down-regulated or lower (208):
ABCE1, AGPAT5, AMD1, ANP32E, AQP3, ASF1B, ASPM, ATAD2, ATF5, AURKA, AURKB, BIRC5, BOP1, BUB1, BYSL, C1QBP, CAD, CAVIN1, CCDC85B, CCNA2, CCNB2, CCNF, CD320, CDC20, CDC25A,
CDC45, CDC6, CDCA3, CDCA4, CDCA8, CDH11, CDK1, CDKN3, CDT1, CENPN, CENPU, CEP55, CHEK1, CHEK2, CIT, CKS1B, COL1A1, COL1A2, COL3A1, CSE1L, CTNNAL1, CTPS1, CXCL9, DBF4, DCTPP1,
DDX21, DHFR, DKC1, DKK1, DLGAP5, DPH2, DSCC1, DTL, DUSP6, ECT2, EEF1E1, EIF1AX, EIF2S1, EIF4EBP1, ELOVL6, ENO1, EREG, EXO1, FABP5, FAM216A, FEN1, FJX1, FOSL1, FOXM1, FST,
GAL, GART, GEMIN4, GINS1, GINS2, GINS3, H2AX, HBEGF, HJURP, HNRNPAB, HOPX, HSPA8, HSPD1, IARS1, IER3, IFRD2, INPP1, IPO4, IPO5, ITGB5, KCTD12, KIF11, KIF15, KIF18B, KIF4A,
LMNB1, LMNB2, LOC388796, LOXL1, MAD2L1, MCM10, MCM2, MCM3, MCM4, MCM5, MCM6, MCM7, MELK, MIS18A, MKI67, MRTO4, MSH6, MTCL1, MYBL2, MYC, NAT10, NCAPG, NCAPG2, NCAPH, NDC1,
NHP2, NIP7, NLE1, NME1, NOLC1, NOP16, NOP2, NOP56, NPM3, ODC1, OIP5, PA2G4, PAICS, PBK, PCNA, PDSS1, PFAS, PHLDA1, PHLDA2, PLK1, PNO1, PNP, POLD2, POLE2, POLR1G,
POLR2I, PPAT, PPRC1, PRC1, PRIM1, PRMT1, PRMT5, PSAT1, PTGS2, PUM3, PUS7, PYCR1, RAD51, RANBP1, RFC3, RFC4, RFC5, RIOX2, RRM2, RRP12, RRS1, RUVBL1, S100P, SEH1L, SERPINE2,
SHCBP1, SKP2, SNRPB, SNRPD1, SPC25, SRM, SRSF7, SUV39H1, SYNCRIP, TACC3, TCL1A, TIPIN, TK1, TMEM158, TMPO, TOP2A, TPX2, TRAP1, TRIP13, TSPAN4, TSR1, TWNK, TYMS, UBE2C, UBE2S,
UCK2, UPP1, VRK1, WDR12, WDR43, YKT6, YRDC, ZWINT
